Organism: Homo sapiens
Source: Enrichr library LINCS L1000 Chem Pert
Set type: genes differentially expressed after treatment with a drug or compound
Resource: https://clue.io/

Up-regulated or higher (181):
FBXO24, TRAP1, DKK3, COPS8, ZNF91, KCNF1, CDK10, PPP2R5D, NSG2, HLA-DRA, CA5BP1, PATJ, IPO13, CORO1B, ADIPOR1, CCHCR1, ALDH1B1, EI24, ATP6AP2, GTF2E2, CDK13, GGA2, EPS8L1, ACVRL1, EMG1,
GRM1, DCTD, TCP11L1, AKR1C2, HSP90AA1, ATP2B1, BRCA2, ARHGAP28, GSC2, BCL7C, ARHGAP11A, COCH, BTG1, GYPA, ACOT9, CHERP, TMEM97, FERMT2, DPT, CLEC4A, ZNF813, HDAC6, GNAI3, AMDHD2, RELB,
LAMA3, MTF2, ACKR4, ETV5, PPP6R1, ADH5, C2CD2L, ENPP1, ERBB3, CA4, MXI1, CDKN1C, AP1S1, AKAP17A, CHD8, ERG28, CCND2, RARB, ZNF814, CA12, APOE, KPNA6, ABRAXAS2, DR1, APBB2,
BAP1, RASA1, DNMT3L, APOA1, DHRS12, REX1BD, TMEM230, COL6A3, ZNF816, APIP, NPM1, ADAM17, ATXN10, PNP, PMPCA, ITGB4, TAF1A, AKR1C3, LHFPL6, ISYNA1, AKAP8L, ASS1, ARL4C, GTPBP8, PRPSAP2,
GRK5, PTPRF, CCNA2, ATXN2L, C1QA, ANXA2, CCKBR, EPB41L1, LAP3, ARID1A, THAP12, CREG1, NFKB2, SLC2A6, BMP15, GK, PROS1, CCT6A, ELP3, ARHGEF18, STUM, ITGB3, CD58, NOTCH1, FAM182B,
PNLIPRP2, GRK6, PTK2B, ODR4, ST3GAL6, RAB3GAP2, ALDH7A1, CDKN2A, GOLGA1, C1QB, IGFBP1, GLI2, GHR, CACNA1F, PAGR1, DCAF11, ANKMY2, ACRV1, CCND1, PGM1, ZNF586, PLPBP, CCR1, FZD9, DSTNP2,
CHMP4A, MPIG6B, COPS7B, SRCAP, FSHB, DST, SLC5A6, VCAM1, GNL3L, GNAS, IGHM, GADD45A, BEST2, EPOR, AP1S2, ECEL1, CXCL5, GBE1, CRH, CDC14B, CCDC86, CLPTM1, CORO1A, CACNA1D, CD6,
ELK1, CLDN18, APMAP, TAF7L, NR2F6, EDA

Down-regulated or lower (134):
HBB GABRP CCNB2 GPR161 S100A13 APOBEC3G CROCC FERMT2 ATP6V1D CASK MVB12B FUBP1 EVI2B PCM1 JPT2 OLFML2B DUSP4 ELF4 DDOST GH1 CLINT1 ASGR1 ARL3 ATP2A3 EIF4G1
LINC00574 CCHCR1 CALY FTSJ1 DSCC1 FKBP1A TMCO1 ARID4B AASDHPPT AP1M2 ASXL2 GAP43 AKT3 NIPSNAP1 H3C8 ATRX TRAPPC6A HLA-DMA GNA11 DBP CTAG2 NUP133 SLC25A46 DDR1 CYP1A1
NRIP1 LINC01565 CLEC4M DDX4 CD84 MYO1F ALMS1 ATP6V0B WASF3 TUBB6 SH3BP5 BBS4 ALX3 ARHGAP25 ACSBG1 TOP2A ADGRE3 B3GALT1 ETFB CRY2 BUB1 ACTR5 NPRL3 GPRASP3 HLTF
ALPK1 BMP7 DMAC2L ACTR2 ST7 ATP6V0E1 CDHR5 DDX3X DICER1 CD52 GPR65 CROCCP3 EPRS1 HS3ST3A1 DST CIAPIN1 NALF2 KNG1 EIF3M UGDH CAPZA2 BCR HAX1 HNRNPH2 EBAG9
NENF OXCT1 CCL5 NUDT21 FPGT AMD1 RNMT TIPARP EED RUVBL1 STAT5B UTP25 APPBP2 COMMD4 KNL1 VPS72 CD209 CDV3 C1orf56 AGER RFX5 DNASE1L1 OGT EIF1 IL1A
GAPDH ACVR1 LYRM1 EPHB1 BMP4 SNHG32 FAM13A NIPSNAP2 GAS2

Gene set: CPC005 PC3 24H-vorinostat-10.0
